Organism: Homo sapiens
Source: Harmonizome dataset Tahoe Therapeutics Tahoe 100M Perturbation Atlas
Set type: drug perturbation
Association: gene-drug perturbation associations by differential expression of gene following drug perturbation
Measurement: gene expression by RNA-seq

Increased expression (100):
- TFPI2 (tissue factor pathway inhibitor 2)
- NPM1 (nucleophosmin 1)
- HSP90AB1 (heat shock protein 90 alpha family class B member 1)
- TXNRD1 (thioredoxin reductase 1)
- CRIM1 (cysteine rich transmembrane BMP regulator 1)
- MARCHF4 (membrane associated ring-CH-type finger 4)
- TEAD1 (TEA domain transcription factor 1)
- EEF1A1 (eukaryotic translation elongation factor 1 alpha 1)
- TPM3 (tropomyosin 3)
- DNAJC5 (DnaJ heat shock protein family (Hsp40) member C5)
- KPNA4 (karyopherin subunit alpha 4)
- SMC4 (structural maintenance of chromosomes 4)
- IPO7 (importin 7)
- GRAMD1B (GRAM domain containing 1B)
- CENPF (centromere protein F)
- RTN4 (reticulon 4)
- LDHB (lactate dehydrogenase B)
- RPL3 (ribosomal protein L3)
- EIF3A (eukaryotic translation initiation factor 3 subunit A)
- GPHN (gephyrin)
- PTPRN2 (protein tyrosine phosphatase receptor type N2)
- HNRNPA2B1 (heterogeneous nuclear ribonucleoprotein A2/B1)
- ATAD2 (ATPase family AAA domain containing 2)
- MKI67 (marker of proliferation Ki-67)
- POTEF (POTE ankyrin domain family member F)
- POLR2A (RNA polymerase II subunit A)
- SIPA1L1 (signal induced proliferation associated 1 like 1)
- TOP2A (DNA topoisomerase II alpha)
- ATP1B3 (ATPase Na+/K+ transporting subunit beta 3)
- WDR43 (WD repeat domain 43)
- PPME1 (protein phosphatase methylesterase 1)
- KCNQ5 (potassium voltage-gated channel subfamily Q member 5)
- SFPQ (splicing factor proline and glutamine rich)
- CALM2 (calmodulin 2)
- ARID1A (AT-rich interaction domain 1A)
- MIS18BP1 (MIS18 binding protein 1)
- PNN (pinin, desmosome associated protein)
- RNF38 (ring finger protein 38)
- IMMP2L (inner mitochondrial membrane peptidase subunit 2)
- NCAPD2 (non-SMC condensin I complex subunit D2)
- TCERG1 (transcription elongation regulator 1)
- CENPE (centromere protein E)
- LRP6 (LDL receptor related protein 6)
- SNRNP200 (small nuclear ribonucleoprotein U5 subunit 200)
- PRRC2A (proline rich coiled-coil 2A)
- GMPS (guanosine monophosphate synthase)
- CBX3 (chromobox 3)
- PHIP (PHIP subunit of CUL4-Ring ligase complex)
- RUSC2 (RUN and SH3 domain containing 2)
- DIAPH1 (diaphanous related formin 1)
- YWHAG (tyrosine 3-monooxygenase/tryptophan 5-monooxygenase activation protein gamma)
- LUC7L3 (LUC7 like 3 pre-mRNA splicing factor)
- HSPA8 (heat shock protein family A (Hsp70) member 8)
- PLCB4 (phospholipase C beta 4)
- SYNCRIP (synaptotagmin binding cytoplasmic RNA interacting protein)
- SINHCAF (SIN3-HDAC complex associated factor)
- SP3 (Sp3 transcription factor)
- SRSF4 (serine and arginine rich splicing factor 4)
- SRSF7 (serine and arginine rich splicing factor 7)
- EIF5B (eukaryotic translation initiation factor 5B)
- CTPS1 (CTP synthase 1)
- ASPM (assembly factor for spindle microtubules)
- PKP4 (plakophilin 4)
- PTEN (phosphatase and tensin homolog)
- NUP153 (nucleoporin 153)
- DDAH1 (dimethylarginine dimethylaminohydrolase 1)
- CPSF6 (cleavage and polyadenylation specific factor 6)
- MAP3K14 (mitogen-activated protein kinase kinase kinase 14)
- BRD2 (bromodomain containing 2)
- BRD4 (bromodomain containing 4)
- EIF4G2 (eukaryotic translation initiation factor 4 gamma 2)
- PFKP (phosphofructokinase, platelet)
- SUPT16H (SPT16 homolog, facilitates chromatin remodeling subunit)
- KMT2D (lysine methyltransferase 2D)
- SET (SET nuclear proto-oncogene)
- ANP32E (acidic nuclear phosphoprotein 32 family member E)
- ANP32B (acidic nuclear phosphoprotein 32 family member B)
- XPO1 (exportin 1)
- NUP155 (nucleoporin 155)
- CASC3 (CASC3 exon junction complex subunit)
- HNRNPM (heterogeneous nuclear ribonucleoprotein M)
- PKM (pyruvate kinase M1/2)
- SMC6 (structural maintenance of chromosomes 6)
- APOLD1 (apolipoprotein L domain containing 1)
- EIF4H (eukaryotic translation initiation factor 4H)
- CCT6A (chaperonin containing TCP1 subunit 6A)
- TMPO (thymopoietin)
- PCBP2 (poly(rC) binding protein 2)
- PRPF8 (pre-mRNA processing factor 8)
- ATXN2L (ataxin 2 like)
- HNRNPR (heterogeneous nuclear ribonucleoprotein R)
- RASAL2 (RAS protein activator like 2)
- HELLS (helicase, lymphoid specific)
- RAD21 (RAD21 cohesin complex component)
- YTHDC1 (YTH N6-methyladenosine RNA binding protein C1)
- EGLN1 (egl-9 family hypoxia inducible factor 1)
- WRN (WRN RecQ like helicase)
- GSE1 (Gse1 coiled-coil protein)
- CHD7 (chromodomain helicase DNA binding protein 7)
- POLR2B (RNA polymerase II subunit B)

Decreased expression (100):
GAPDH, AKAP12, ITPR2, TMSB10, YBX3, HSPA5, HSP90B1, VIM, PTMA, AFF3, ERO1A, OSMR, HLA-B, MTHFD1L, IFI6, SCD, SLC2A3, MCL1, PITPNC1, THSD4, RPL37A, MT2A, AGAP1, HMGA2, TPT1,
IGF1R, EIF4G3, RPL37, ZBTB20, KCNMA1, NCOA7, PDE10A, RPL26, EXT1, RPL12, TPM4, MYL12A, IER3, RAD51B, YWHAB, GNAS, RPL35A, FTL, RERE, PATJ, FNDC3B, NAP1L1, SLC25A37, FMNL2, EGFR,
STC1, RNF213, RPLP1, PARP14, TM4SF1, MKLN1, RPL19, ACTG1, RPS8, ATXN1, WSB1, RSF1, FBXO11, EGR1, ATP11A, ARPC2, CANX, NF1, PHLDB2, RPL38, RAB7A, PYGL, PDIA3, MYL12B, PRKCE,
S100A10, EML4, RPS10, SUPT3H, WWTR1, UBC, ASH1L, DENND5B, RPS27A, RPS3, RYR3, RPL8, CAVIN1, RPL11, RPL31, RPS19, EPAS1, LOC102724023, ATRX, MACF1, BASP1, SHANK2, RPS21, VDAC1, ATG7

Gene list: Betamethasone dipropionate_NCI-H23
Betamethasone dipropionate perturbation in NCI-H23 cell line (Tahoe Therapeutics)
